Gene list: CPC006 A375 24H-chr 2797-80.0
Species: Homo sapiens
Database: Enrichr library LINCS L1000 Chem Pert
Set type: genes differentially expressed after treatment with a drug or compound
Resource: https://clue.io/

Up-regulated or higher (119):
- AAMDC (adipogenesis associated Mth938 domain containing)
- ABR (ABR activator of RhoGEF and GTPase)
- ADCY2 (adenylate cyclase 2)
- AGGF1 (angiogenic factor with G-patch and FHA domains 1)
- AGPAT1 (1-acylglycerol-3-phosphate O-acyltransferase 1)
- AKR1C2 (aldo-keto reductase family 1 member C2)
- ALDH1L1 (aldehyde dehydrogenase 1 family member L1)
- ALDH7A1 (aldehyde dehydrogenase 7 family member A1)
- ALG8 (ALG8 alpha-1,3-glucosyltransferase)
- AMZ2 (archaelysin family metallopeptidase 2)
- ANGPT2 (angiopoietin 2)
- ANP32A (acidic nuclear phosphoprotein 32 family member A)
- AP2S1 (adaptor related protein complex 2 subunit sigma 1)
- APOE (apolipoprotein E)
- ARHGEF3 (Rho guanine nucleotide exchange factor 3)
- ASCL1 (achaete-scute family bHLH transcription factor 1)
- ASRGL1 (asparaginase and isoaspartyl peptidase 1)
- BAP1 (BRCA1 associated deubiquitinase 1)
- BCL2L14 (BCL2 like 14)
- C2CD5 (C2 calcium dependent domain containing 5)
- CAP1 (cyclase associated actin cytoskeleton regulatory protein 1)
- CASP5 (caspase 5)
- CBLL1 (Cbl proto-oncogene like 1)
- CCDC144A (coiled-coil domain containing 144A)
- CCL25 (C-C motif chemokine ligand 25)
- CCND1 (cyclin D1)
- CD244 (CD244 molecule)
- CDC40 (cell division cycle 40)
- CDH3 (cadherin 3)
- CDHR1 (cadherin related family member 1)
- CDKN3 (cyclin dependent kinase inhibitor 3)
- CEP76 (centrosomal protein 76)
- CHMP4A (charged multivesicular body protein 4A)
- CHRNA9 (cholinergic receptor nicotinic alpha 9 subunit)
- COL1A1 (collagen type I alpha 1 chain)
- COL8A2 (collagen type VIII alpha 2 chain)
- COX16 (cytochrome c oxidase assembly factor COX16)
- CPD (carboxypeptidase D)
- CRTC1 (CREB regulated transcription coactivator 1)
- CTBP2 (C-terminal binding protein 2)
- DAPK1 (death associated protein kinase 1)
- DCAF10 (DDB1 and CUL4 associated factor 10)
- DDX18 (DEAD-box helicase 18)
- DNAJB1 (DnaJ heat shock protein family (Hsp40) member B1)
- DNMT3L (DNA methyltransferase 3 like)
- DRD2 (dopamine receptor D2)
- DTNA (dystrobrevin alpha)
- DTX3 (deltex E3 ubiquitin ligase 3)
- E2F2 (E2F transcription factor 2)
- EDA (ectodysplasin A)
- EDEM3 (ER degradation enhancing alpha-mannosidase like protein 3)
- EPN2 (epsin 2)
- EPOR (erythropoietin receptor)
- ERG (ETS transcription factor ERG)
- ERLIN1 (ER lipid raft associated 1)
- EXD3 (exonuclease 3'-5' domain containing 3)
- EZH1 (enhancer of zeste 1 polycomb repressive complex 2 subunit)
- FAM13B (family with sequence similarity 13 member B)
- FBXO11 (F-box protein 11)
- FERRY3 (FERRY endosomal RAB5 effector complex subunit 3)
- FOXN3 (forkhead box N3)
- FOXRED2 (FAD dependent oxidoreductase domain containing 2)
- FTSJ3 (FtsJ RNA 2'-O-methyltransferase 3)
- FUT1 (fucosyltransferase 1 (H blood group))
- GAPDH (glyceraldehyde-3-phosphate dehydrogenase)
- GPD2 (glycerol-3-phosphate dehydrogenase 2)
- GPSM3 (G protein signaling modulator 3)
- GREM2 (gremlin 2, DAN family BMP antagonist)
- GZMA (granzyme A)
- HADH (hydroxyacyl-CoA dehydrogenase)
- HAVCR1 (hepatitis A virus cellular receptor 1)
- HCRTR2 (hypocretin receptor 2)
- HDAC1 (histone deacetylase 1)
- HECW1 (HECT, C2 and WW domain containing E3 ubiquitin protein ligase 1)
- HLF (HLF transcription factor, PAR bZIP family member)
- HNF4G (hepatocyte nuclear factor 4 gamma)
- HNRNPM (heterogeneous nuclear ribonucleoprotein M)
- HSD17B11 (hydroxysteroid 17-beta dehydrogenase 11)
- INF2 (inverted formin 2)
- INVS (inversin)
- JPT2 (Jupiter microtubule associated homolog 2)
- KRT5 (keratin 5)
- LAP3 (leucine aminopeptidase 3)
- MAGOHB (mago homolog B, exon junction complex subunit)
- MAIP1 (matrix AAA peptidase interacting protein 1)
- MAU2 (MAU2 sister chromatid cohesion factor)
- MNAT1 (MNAT1 component of CDK activating kinase)
- MPC2 (mitochondrial pyruvate carrier 2)
- MPIG6B (megakaryocyte and platelet inhibitory receptor G6b)
- MVB12B (multivesicular body subunit 12B)
- NCKAP1 (NCK associated protein 1)
- NR0B1 (nuclear receptor subfamily 0 group B member 1)
- NR0B2 (nuclear receptor subfamily 0 group B member 2)
- PAX4 (paired box 4)
- PKP3 (plakophilin 3)
- PLCE1 (phospholipase C epsilon 1)
- PLK1 (polo like kinase 1)
- PLS1 (plastin 1)
- POLE2 (DNA polymerase epsilon 2, accessory subunit)
- PRKAG2 (protein kinase AMP-activated non-catalytic subunit gamma 2)
- PTK2B (protein tyrosine kinase 2 beta)
- RERE (arginine-glutamic acid dipeptide repeats)
- RNF34 (ring finger protein 34)
- SASH3 (SAM and SH3 domain containing 3)
- SLC27A3 (solute carrier family 27 member 3)
- SMNDC1 (survival motor neuron domain containing 1)
- SNU13 (small nuclear ribonucleoprotein 13)
- STIMATE (STIM activating enhancer)
- SYK (spleen associated tyrosine kinase)
- SYNGR3 (synaptogyrin 3)
- TATDN2 (TatD DNase domain containing 2)
- TCERG1 (transcription elongation regulator 1)
- THAP11 (THAP domain containing 11)
- TP53 (tumor protein p53)
- TRIM13 (tripartite motif containing 13)
- UBE2C (ubiquitin conjugating enzyme E2 C)
- UBQLN2 (ubiquilin 2)
- UNC93B1 (unc-93B1 regulator of TLR signaling)
- VWA7 (von Willebrand factor A domain containing 7)

Down-regulated or lower (268):
PPID, EID1, LAMA3, CD86, DUSP3, PIERCE1, SACK1E, RPL39L, ST6GALNAC2, COCH, BCAT1, COL16A1, COL10A1, BBLN, CSGALNACT2, H2AZ2, EXOSC2, GTF2H4, NGRN, DLX4, ZC2HC1C, APRT, GRK3, CHRNA4, CD47,
ARMCX5, EGFL6, ANKRD13C-DT, SPINK2, ATP5MJ, COX15, AP4S1, CLEC5A, GMPR2, COPB2, AJAP1, CD69, CDC123, AMD1, CD84, DDX27, COL5A1, FAN1, C22orf31, ERG28, ANKRD27, CNPY2, GRAMD1C, CRYBB1, CENPA,
TFDP1, DLGAP5, HNRNPL, CNTLN, ARHGEF2, ARHGAP33, STAT5B, HPCA, ELMO1, CREBBP, GFI1B, NT5DC2, GK, AMH, BCKDHB, ATP5PB, GUCY1A2, RADX, CLIC4, ABHD2, API5, AKTIP, WASF3, CALR, PLEKHJ1,
RPN1, ACTA1, CAPRIN1, ADAM5, TGFBR2, IFNA14, DUSP4, CCHCR1, LAGE3, ARHGDIB, FLJ11292, TMEM97, ARID1A, PUF60, LIG3, ADCY2, SPOUT1, OXCT1, CNIH1, DCAKD, DKC1, ARL1, EHF, FOLH1, BGN,
CACNB1, AKT1, AAK1, CDKL5, COL4A6, FUBP1, CWH43, ADCY1, ETF1, CYLD, DDX4, CACNA1S, ACOT13, H2AC8, HOXD3, CCNC, HES1, AMELY, IDH2, CAPNS1, ARMC8, EPHA4, RAB31, HBB, PTPRC,
HNRNPC, CES3, CDK16, DAXX, CDH18, CNOT4, TRAM2, MYL9, APLNR, DDAH1, CACNA1I, CXCL1, DEGS1, CDKN2D, GTF2A1, CDC14A, CLTC, GMNN, TMEM230, RRP12, IGF1R, ETV5, DFFB, ANKRD2, DNAAF1,
ANKRD12, PIGB, CDC14B, GARNL3, CRK, FH, DSN1, APPBP2, TOR1A, CHL1, DNAJC9, HTRA2, EHBP1, ACTR5, HIF1AN, CDC25A, DKFZP434A062, GPATCH3, ATP5MG, PAFAH1B3, ACTB, CACNG1, ABCD1, ATF7IP, LSR,
BCL6, CASK, GHR, FGF18, HPCAL4, EGFR, PRUNE1, ATP8B4, DOT1L, BTN3A1, FBXW4P1, GML, APAF1, TIMM17B, H2BC5, GPX7, PTK2, CDC42BPA, CADM4, ARHGAP26, DEK, C2CD2, IDH3G, ADO, EIF4G1,
IGFBP1, H2AC4, COL18A1, GNB3, AHCYL2, GABRG2, H2AC6, ANO10, NALF2, NTRK2, CHML, RLBP1, TMCO1, ARF6, GRN, CAND2, FAM53B, ARAP3, COPE, AICDA, HROB, HMMR, DBN1, ITCH, FXYD3,
CLN3, GPLD1, ADGRE3, GPM6A, FLAD1, KIF14, PRKACA, SYNRG, ARHGAP11A, DNAJC1, FGFR2, ABCE1, ADAR, CASP10, LRRC41, KIFBP, EBP, FGFR1, FGFR3, SHC1, ANXA3, EZR, FRAT2, CDK2, FCAR,
HAUS7, IKBKE, ASB1, RUVBL1, PCM1, EED, SATB1, DBI, CDC16, BCAR3, CPA2, C2orf72, CLOCK, NENF, GRIN1, COL11A1, CABP1, DAG1
